# CPC013 VCAP 24H-BRD-K04156788-10.0

Organism: Homo sapiens
Source: Enrichr library LINCS L1000 Chem Pert
Set type: genes differentially expressed after treatment with a drug or compound
Resource: https://clue.io/

Up-regulated or higher (56):
ABI2 ADAMTS2 ADCY2 ADGRB3 AEN AKAP13 AKT1 AKTIP ARMH3 ATN1 ATP2A3 ATP6V0C ATXN7L1 AURKA AZI2 B3GALT1 BABAM2 BAIAP3 BLOC1S1 BNC2 BTC BZW2 C14orf93 CA5BP1 CASKIN2
CCDC144A CCDC93 CDKN2A CDKN2D CELF2 CENPN CHI3L1 CLN3 COG7 CRB1 CYFIP2 DLK2 DNAH3 DTNB EIF4E2 GPATCH8 GPD2 GREM2 GRIN1 GYS1 HESX1 HIF1A HNRNPH2 KXD1 MLLT11
NPRL3 PLS1 RPL23AP7 SCP2 SYNE2 TP53

Down-regulated or lower (92):
ACLY, ALOX5AP, ARHGEF18, ARL2BP, ARPC4, ATF1, ATF5, ATP2B1, ATP5F1D, BNIP3, C1orf35, C2CD3, CALU, CASP1, CCL18, CD163, CDC42, CEP72, COPZ1, COQ7, CTDP1, CTTN, CYLC1, DCAF11, DLEC1,
DMWD, DTX2, EDA2R, ELOVL6, ENDOU, EPOR, EPS15, ERBIN, FKBP14, HNRNPH3, HOXB8, HSPG2, HTR2C, HTR3A, HTR5A, IBTK, IFNGR1, IFNW1, IGFBP2, IL12A, IMPDH1, INPP5D, ITGA5, ITGA6, KCNA6,
KCNAB1, KCNQ2, KLHL20, KRT16, LAMP2, LOXL3, MFNG, NOX1, NOX4, NPEPL1, NPFFR1, NPM1, NPM3, NQO2, PKLR, PLSCR2, PPP4C, PRDM5, PRKCI, RADX, RBMS1, REEP4, RENBP, RFPL2, RFX1,
RPA1, RREB1, SLC29A1, SMC3, SRPK3, TAF4, TAX1BP1, TBX10, TCF12, TCFL5, TM9SF2, TNPO2, ULBP1, VEGFA, WDR59, ZBTB35, ZNF492
